Set: BB-58-LW82_10uM
Species: Homo sapiens
Database: Harmonizome dataset NIBR DRUG-seq U2OS MoA Box Gene Expression Profiles
Description: Dose=10uM, 3-Pyridinecarboxylic acid, 1,4-dihydro-2,6-dimethyl-5-nitro-4-(2-(trifluoromethyl)phenyl)-, Methyl ester (Novartis, 2303)
Link: https://pubchem.ncbi.nlm.nih.gov/compound/2303
Set type: drug perturbation
Association: gene-drug perturbation associations by differential expression of gene following drug perturbation
Measurement: gene expression by RNA-seq

Increased expression (2):
TAGLN3, TIMM8B

Decreased expression (1):
SAMD4A
